Organism: Homo sapiens
Source: BioGRID ORCS
Library: GECKO v2 (CRISPRn, knockout, Cas9)
Format: Pool, positive selection
Genes scored: 18902
Analysis: MaGeCK
Hit criterion: Score.3 (FDR) < 0.05
Study: Thomsen EA (2020), PMID 32585766

Hits (44):
- MS4A1 (membrane spanning 4-domains A1): MaGeCK Score 2.98e-20
- BLNK (B cell linker): MaGeCK Score 5.34e-10
- POLE3 (DNA polymerase epsilon 3, accessory subunit): MaGeCK Score 1.03e-08
- DDX5 (DEAD-box helicase 5): MaGeCK Score 1.46e-08
- BTK (Bruton tyrosine kinase): MaGeCK Score 2.61e-06
- POU2F1 (POU class 2 homeobox 1): MaGeCK Score 7e-06
- SPI1 (Spi-1 proto-oncogene): MaGeCK Score 5.22e-05
- DEPDC5 (DEP domain containing 5, GATOR1 subcomplex subunit): MaGeCK Score 0.000161
- CHRAC1 (chromatin accessibility complex subunit 1): MaGeCK Score 0.000194
- UBP1 (upstream binding protein 1): MaGeCK Score 0.000293
- CD19 (CD19 molecule): MaGeCK Score 0.00163
- DHX36 (DEAH-box helicase 36): MaGeCK Score 0.00244
- CREBBP (CREB binding lysine acetyltransferase): MaGeCK Score 0.00532
- SPEN (spen family transcriptional repressor): MaGeCK Score 0.00678
- PPP4R2 (protein phosphatase 4 regulatory subunit 2): MaGeCK Score 0.00912
- INO80E (INO80 complex subunit E): MaGeCK Score 0.0133
- DDX17 (DEAD-box helicase 17): MaGeCK Score 0.0216
- SRSF10 (serine and arginine rich splicing factor 10): MaGeCK Score 0.0229
- ARMH3 (armadillo like helical domain containing 3): MaGeCK Score 0.0282
- CMIP (c-Maf inducing protein): MaGeCK Score 0.0331
- AGPS (alkylglycerone phosphate synthase): MaGeCK Score 0.0492
- UPF3A (UPF3A regulator of nonsense mediated mRNA decay): MaGeCK Score 0.0515
- NPRL3 (NPR3 like, GATOR1 complex subunit): MaGeCK Score 0.0542
- POGZ (pogo transposable element derived with ZNF domain): MaGeCK Score 0.0567
- DYNLL1 (dynein light chain LC8-type 1): MaGeCK Score 0.0783
- GATAD2B (GATA zinc finger domain containing 2B): MaGeCK Score 0.095
- MLLT1 (MLLT1 super elongation complex subunit): MaGeCK Score 0.121
- ISL2 (ISL LIM homeobox 2): MaGeCK Score 0.129
- CABIN1 (calcineurin binding protein 1): MaGeCK Score 0.156
- NCK1 (NCK adaptor protein 1): MaGeCK Score 0.176
- PITHD1 (PITH domain containing 1): MaGeCK Score 0.245
- HOXD12 (homeobox D12): MaGeCK Score 0.255
- NPRL2 (NPR2 like, GATOR1 complex subunit): MaGeCK Score 0.305
- RHOH (ras homolog family member H): MaGeCK Score 0.307
- KICS2 (KICSTOR subunit 2): MaGeCK Score 0.327
- USF2 (upstream transcription factor 2, c-fos interacting): MaGeCK Score 0.403
- LDB1 (LIM domain binding 1): MaGeCK Score 0.408
- INO80D (INO80 complex subunit D): MaGeCK Score 0.449
- HNRNPD (heterogeneous nuclear ribonucleoprotein D): MaGeCK Score 0.483
- MYBL2 (MYB proto-oncogene like 2): MaGeCK Score 0.494
- BABAM1 (BRISC and BRCA1 A complex member 1): MaGeCK Score 0.497
- GNAI2 (G protein subunit alpha i2): MaGeCK Score 0.594
- RGS7 (regulator of G protein signaling 7): MaGeCK Score 0.676
- CACNA1I (calcium voltage-gated channel subunit alpha1 I): MaGeCK Score 0.811

Screen: Increased resistance to chimeric monoclonal antibody in OCI-Ly7, Rituximab 10 µg/mL
Hit genes are genes whose loss confers increased resistance to a chimeric monoclonal antibody against CD20 (Rituximab) followed by short exposure to CDC (complement-dependent cytotoxicity) conditions in a diffuse large B-cell lymphoma cell line
Cells: OCI-Ly7 (Diffuse Large B-cell Lymphoma Cell)
Setup: Drug Exposure, 14 Days, Rituximab 10 µg/mL
Phenotype: response to chemicals
